Organism: Homo sapiens
Source: Harmonizome dataset LINCS L1000 CMAP CRISPR Knockout Consensus Signatures
Set type: gene perturbation
Association: gene-gene associations by differential expression of gene A following perturbation of gene B
Measurement: gene expression by L1000 assay

Increased expression (249):
RPS4Y1, CXCL9, FIS1, PAN2, TPSAB1, DNAJA3, KDM5D, PMP22, KIF20A, PTGS2, RIN2, GNA11, CCNL2, ZBTB18, MET, CP, FAM13A, PNN, SKIC2, FASN, PILRB, LUM, TMSB15A, SKP2, KANK2,
KIF18B, SLIT2, RERE, RACGAP1, BTBD3, NBPF10, AMDHD2, TACC3, PRDX2, PRC1, RXRA, MELK, RPS6KA5, TCF4, CBX6, INSIG1, PBK, PAXIP1, BAD, CCL19, CST3, IDO1, SREBF1, COL6A2, PDGFC,
DNMT1, TSPAN4, EML3, TNC, PSRC1, TXLNA, CDC25B, MRPL12, CCDC92, ID1, PFKL, CALD1, NKTR, CROCCP2, NOTCH2, SCD, HLA-DMB, RBFOX2, ALDH1A1, SH3BP4, LOX, PDE10A, TIMP3, NUSAP1, INPP5A,
NXN, EIF1AY, PPA2, DPM3, AUH, CLDN1, DLGAP5, GOLGA8A, FADS1, NPM3, EPS8, CXCL10, HNRNPR, BMI1, MTMR1, PER3, NSD2, RPL10, NNT, FBLN1, PLK1, TNS3, CENPF, FAM3C, MAN1A2,
MS4A6A, SERPINF1, SLC29A1, NEAT1, ZMIZ1, GNG10, SETBP1, ATP1B1, PNISR, ASPM, DCLK1, TMT1A, TBC1D9, PLAAT4, TBCD, TCF12, CCNB2, DAPK1, DYNLT1, PYGL, METTL3, LUC7L3, ASPN, ARNT2, ITPR3,
HMGB1, IPO9, THAP12, CDC20, TBC1D16, SLC37A4, ARHGAP29, RAPSN, CD40, HHEX, TTR, SNRNP70, UPF3A, MCM7, HERPUD1, POLE, MST1, TRMT5, ESPL1, KIF1B, TOP2A, ABCC4, TIMM13, LIMCH1, MMP1,
SLC24A3, KIF14, PMS1, HES1, APMAP, DDX39A, GABRE, ZCCHC14, PBX1, CD320, CFH, SYNE3, BCHE, GINS1, INTS1, SRSF7, LARP4, CENPM, LRBA, C1QA, TIA1, CHKA, ANKRD10, NPC1, GREM1,
PTGES2, IGFBP5, SNX5, PLXNB1, LTBP2, ARGLU1, POLE2, HNRNPA3, HDHD5, HNRNPDL, CDK2AP1, SMC4, SLBP, GOLGA4, CREB1, GTSE1, PCLAF, NNMT, PLCB3, H1-10, FUBP1, C2CD5, CPVL, NRN1, DLG1,
TARDBP, GNG11, AXL, P4HB, TSPAN9, RGS5, HMGB2, CLK2, ADAMDEC1, TLE2, NIPSNAP2, SOX11, C1R, NDUFAF3, LAMP2, KIF5B, STK39, SCD5, AKT1, PLOD2, SDC2, CEBPA, CDCA3, NSUN5P1, PHF10,
MGP, GZMA, MPRIP, PHACTR2, GBP1, EDRF1, TRMT11, PRDX4, EIF4G1, PTK2, CNN3, TGM2, PTPN3, LDOC1, RAD9A, GATA2, TNK2, LY6E, TRRAP, LRIG1, SOD2, CKAP2, NEMP1, RAMP1

Decreased expression (249):
IFI27, CHAC1, AQP3, NEBL, AOC1, CEMIP, S100P, DHRS2, MAL, CDKN1A, TUBB2A, ANXA1, CLTB, RAB11FIP1, ATF3, GPM6B, XIC, KLK10, ABLIM1, LCN2, DLK1, DKK1, PLIN3, ACTA2, ECM1,
PHLDA1, PDZK1IP1, COG7, GPR137B, FABP7, STAT3, ZMAT3, CRYAB, CXCL8, ASS1, BAX, GREB1, ISG20, CLIC5, TGFBR3, CALB1, RRAGD, IFITM1, CTSD, TP53I3, HSPA2, TNFAIP3, H2AC6, NEDD9, PELI1,
GALC, CXCL12, IER5, PITX3, KLK6, GPRC5A, GABRP, SRPX2, PRKCQ, BAMBI, IFIT1, GDF15, KLF6, GUCY2C, IFIT3, CEACAM5, HS2ST1, ALOX5AP, ISG15, LCK, IFI6, PADI2, PCSK1N, PPBP, S100A7,
GATA6, DNAJC12, CLDN10, QPRT, RNASET2, TARP, RUBCNL, OXTR, LMCD1, MME, TCF7, TUBB2B, MX1, CYP4B1, SP110, ANK2, MVP, ALCAM, SRPX, CRABP2, RCBTB2, SP100, H2BC5, CREB3L1, MT1HL1,
SH3BGR, LITAF, FAR2, DAAM1, AZIN1, RGS4, LCP1, DHRS9, BCL2A1, ALDH5A1, PRUNE2, CYTIP, CAST, IRF9, MT1F, ATP6V1D, MT1X, MS4A1, DOK5, PEG3, INAVA, SLC39A8, TNIP1, BMP7, LRRN3,
NIBAN1, HSPA12A, SCGB2A1, IL33R, SELL, MFAP3L, MAP1LC3B, CEP15, TOX, EPS8L1, ERAP2, NPIPB3, TUFT1, SLC2A1, OLFML3, HTRA1, PAPSS2, IFRD1, MT1H, LEFTY1, DDX11, AREG, LGALS3, WASHC4, PSAT1,
THBS1, FBLN5, OGFOD1, TPM4, RAB21, RELB, TREM1, SMC1A, SLC2A10, SLC2A5, LGALS3BP, HSPA8, BLVRB, NPTX2, MMP19, CLDN8, STK10, DLST, KRT23, VWA5A, ZYX, PTHLH, HSPH1, SH3GLB1, RCAN1,
MAFF, CTH, OPTN, FXYD3, IL2RG, QPCT, ZBTB10, PUF60, SLC67A1, UBFD1, KRT81, RIOK3, WIF1, RNF125, ID4, ANKRD13C-DT, UPP1, ENDOD1, RNF170, SLC12A2, YWHAB, SEZ6L2, KRT14, IFIH1, RTCA,
PPP1R15A, RIGI, CHD7, SERPINA5, S100A10, DENND1B, HOMER1, RAP1B, PLIN2, NRCAM, ARMCX1, IER3, VLDLR, PIP4K2C, DNAJB1, AP1G1, SWAP70, NFATC3, S100A11, TRMT2B, MKNK2, EGR3, CNOT4, GLIPR1, SP140L,
SLC2A3, TRIM36, PRR5L, CEACAM1, GM2A, ELF1, HSD11B2, SNX11, CFDP1, FOLR1, NCF2, NUDT4, ELOVL1, CAMK2N1, C7, MT1E, STK17A, WFDC1, ABHD5, STK38L, CAPN9, LAMP3, GATAD2A, CLIC1

Gene set: RGS12
regulator of G-protein signaling 12. This gene encodes a member of the 'regulator of G protein signaling' (RGS) gene family. The encoded protein may function as a guanosine triphosphatase (GTPase)-activating protein as well as a transcriptional repressor. This protein may play a role in tumorigenesis. Multiple transcript variants encoding distinct isoforms have been identified for this gene. Other alternative splice variants have been described but their biological nature has not been determined. [provided by RefSeq, Jul 2008] (NCBI Entrez Gene Database, 6002)
Link: https://ncbi.nlm.nih.gov/gene/6002
